Silenced gene: LAS1L
Species: Homo sapiens
Database: CM4AI KOLF21J CRISPRi Gene Perturbation Atlas, Harmonizome

Up-regulated genes (56):
- ADAMTS17 (ADAM metallopeptidase with thrombospondin type 1 motif 17)
- AKR1E2 (aldo-keto reductase family 1 member E2)
- ANTXR2 (ANTXR cell adhesion molecule 2)
- ARMCX6 (armadillo repeat containing X-linked 6)
- BTK (Bruton tyrosine kinase)
- BUB1B-PAK6 (BUB1B-PAK6 readthrough)
- CACNG3 (calcium voltage-gated channel auxiliary subunit gamma 3)
- CCDC97 (coiled-coil domain containing 97)
- CFAP73 (cilia and flagella associated protein 73)
- CFTR (CF transmembrane conductance regulator)
- CPNE5 (copine 5)
- DIABLO (diablo IAP-binding mitochondrial protein)
- DMD (dystrophin)
- DYNC2LI1 (dynein cytoplasmic 2 light intermediate chain 1)
- EEF1B2 (eukaryotic translation elongation factor 1 beta 2)
- FAM110A (family with sequence similarity 110 member A)
- FXYD1 (FXYD domain containing ion transport regulator 1)
- GHDC (GH3 domain containing)
- GSDME (gasdermin E)
- HMGCL (3-hydroxy-3-methylglutaryl-CoA lyase)
- IGSF9 (immunoglobulin superfamily member 9)
- IL20RA (interleukin 20 receptor subunit alpha)
- INO80 (INO80 complex ATPase subunit)
- INTS6L (integrator complex subunit 6 like)
- KCNAB2 (potassium voltage-gated channel subfamily A regulatory beta subunit 2)
- LRIG3 (leucine rich repeats and immunoglobulin like domains 3)
- LZIC (leucine zipper and CTNNBIP1 domain containing)
- MSC (musculin)
- MTERF2 (mitochondrial transcription termination factor 2)
- MYL11 (myosin light chain 11)
- NDNF (neuron derived neurotrophic factor)
- NEURL1 (neuralized E3 ubiquitin protein ligase 1)
- NFKBIE (NFKB inhibitor epsilon)
- OTUB2 (OTU deubiquitinase, ubiquitin aldehyde binding 2)
- PCDHB15 (protocadherin beta 15)
- PEX11G (peroxisomal biogenesis factor 11 gamma)
- PHKA2 (phosphorylase kinase regulatory subunit alpha 2)
- PNMT (phenylethanolamine N-methyltransferase)
- POLM (DNA polymerase mu)
- PYCR2 (pyrroline-5-carboxylate reductase 2)
- RAB33B (RAB33B, member RAS oncogene family)
- SCAF11 (SR-related CTD associated factor 11)
- SELENOS (selenoprotein S)
- SLC27A6 (solute carrier family 27 member 6)
- SNX21 (sorting nexin family member 21)
- SVEP1 (sushi, von Willebrand factor type A, EGF and pentraxin domain containing 1)
- TCL1A (TCL1 family AKT coactivator A)
- TCTA (T cell leukemia translocation altered)
- TMF1 (TATA element modulatory factor 1)
- TRIM38 (tripartite motif containing 38)
- WDR17 (WD repeat domain 17)
- ZBTB12 (zinc finger and BTB domain containing 12)
- ZCCHC24 (zinc finger CCHC-type containing 24)
- ZNF136 (zinc finger protein 136)
- ZNF501 (zinc finger protein 501)
- ZNF708 (zinc finger protein 708)
